Organism: Homo sapiens
Source: Harmonizome dataset CM4AI KOLF21J CRISPRi Gene Perturbation Atlas
Set type: gene perturbation
Association: gene-gene perturbation associations by differential expression of gene A following perturbation of gene B
Measurement: gene expression by RNA-seq

Increased expression (206):
MESP1, GNRHR, SLC25A41, RGPD3, F2RL3, GABRA4, WNT16, C19orf67, BTNL3, AQP9, SERPINA10, SRL, SMIM38, SPMIP7, RPS21-DT, KCNC2, LYZL6, PRRT1B, ZMYND12, NDRG1, GAL3ST2, IRX1, SSTR1, CXorf66, ABHD16B,
SLC35G5, CD40LG, FGL1, NXPH4, IGFL3, SLC46A2, LIPN, CXorf65, TMEM191B, SMIM9, LGI1, LRRIQ4, PTK6, PRDM12, HMX3, AIPL1, MPP4, TUBB1, TDRD9, GFAP, UCN2, ADH1A, SFTPB, LYNX1, ESPN,
SUSD4, BIRC3, THEMIS, ROBO4, GOT1L1, C1QTNF9B, SLC25A2, OR51M1, GCSAM, TBX10, HNF1A, ABCB11, GDF6, SLC2A5, SPATA31C2, CIMIP3, H4C14, SMIM43, STPG3, CFAP206, ZAR1, MYH1, TMIGD1, PABPC1L2B, FGFBP1,
CLDN9, OAS2, IZUMO4, SPATA31G1, HNF4A, PLVAP, ANGPTL8, HLF, APOBEC1, SLC9A4, TIMD4, STARD6, SAMD11, IL1R1, S100G, CCR9, SPDYC, TBX3, THSD8, MRRF, SYNE3, C2CD4B, FAM25A, C5AR2, POU3F3,
CMPK2, PCDHGA2, MCCD1, EGR2, GLT6D1, C20orf144, TRPM8, GOLGA8R, IL9R, ALOX15B, TOPAZ1, OR1B1, CEBPE, TCEA3, IGFBP1, OR9A2, TAF7L, MAB21L1, ENTPD3, FBXO39, CMTM5, C22orf42, B4GALT4, FCN3, IL12B,
TAPBPL, MORN5, NKX6-2, APOH, TAS2R46, ANGPTL6, OTP, IL33, LMX1B, C22orf31, IRX5, ANXA2R, PODN, IL23R, SRD5A2, PF4V1, EFCC1, FCRL1, CACNA2D4, SNTN, DMRT2, DMRTC2, ARGFX, PLCD4, PTPN7,
DCT, ADRA1B, HMGB4, TGM4, TGM6, ABCD2, SPOCK1, LLGL1, DNAAF8, ANKRD34B, ATP13A4, RNF169, SMIM3, NRG3, PLEKHB2, TSPAN12, LAMB1, HSPBP1, VPS9D1, PACC1, SPDYE2B, FKBP1A, PRKCH, PPP1R12B, HOMER2,
NTRK3, RAMP2, KCNK12, ZC3H3, H2AC12, SNX8, GAS2L3, ARHGAP20, CENPV, LRP1B, ALYREF, EPHX3, SLC4A4, CCNB1IP1, SSX2IP, PCSK2, PANK4, TNFRSF11A, RHBDD1, COL14A1, TMEM198, ERAP1, CDHR3, ASAP2, SPTAN1,
EXT1, PID1, CSMD2, TAFA5, ASPM, SLC8A1

Decreased expression (90):
CCDC158, EML3, CBX4, TFF3, FBXO15, RIN1, TNIP3, RFPL2, PTGFR, CD38, LOC114841035, MMRN2, SESN1, NLRP3, LMO1, SGPP2, PKP1, NOC3L, KRT86, TSPAN6, CLEC6A, PAK2, LTBP2, CFAP99, PLIN4,
C1orf116, BTLA, ALLC, ADIRF, PNPLA1, GTF2A1L, VWA7, SLC6A12, MAP1A, ITM2C, SMPD3, DRC1, ABHD1, IL12A, HSPA14, SHC2, SH3BP5L, SERPINE1, TOP3A, RPL35, TUBGCP4, ROBO1, RBM46, GINS2, GTF2H2,
H2AC14, COQ2, NAGA, CCDC69, CCDC174, CLYBL, GDAP1L1, RBCK1, ZNF593, RIPPLY2, CATSPERQ, EPHB6, SAT1, ZNF83, MIF, FBXO9, RLN1, MND1, VAMP1, LY75, NUDCD3, PAK1, C1S, NCAPD2, SLC35E1,
ARHGEF19, SETDB2, ETHE1, C11orf58, PXDN, TMEM248, ALG1, BTN3A3, ANAPC10, PTS, SERF2, THAP1, SNPH, CORO7, GSTP1

Set: L3MBTL3
l(3)mbt-like 3 (Drosophila).  (NCBI Entrez Gene Database, 84456)
